CPC012 HT29 6H-BRD-K26818574-10.0
Homo sapiens, Enrichr library LINCS L1000 Chem Pert

Set type: genes differentially expressed after treatment with a drug or compound
Resource: https://clue.io/

Up-regulated or higher (96):
- NOTCH1 (notch receptor 1)
- CD44 (CD44 molecule (IN blood group))
- FDFT1 (farnesyl-diphosphate farnesyltransferase 1)
- ARID5B (AT-rich interaction domain 5B)
- ADH7 (alcohol dehydrogenase 7 (class IV), mu or sigma polypeptide)
- DCAF13 (DDB1 and CUL4 associated factor 13)
- CDC40 (cell division cycle 40)
- HBB (hemoglobin subunit beta)
- AQP1 (aquaporin 1 (Colton blood group))
- NAXD (NAD(P)HX dehydratase)
- HADH (hydroxyacyl-CoA dehydrogenase)
- GPR107 (G protein-coupled receptor 107)
- RECK (reversion inducing cysteine rich protein with kazal motifs)
- CACNA1G (calcium voltage-gated channel subunit alpha1 G)
- JPT2 (Jupiter microtubule associated homolog 2)
- CLDN5 (claudin 5)
- NOS3 (nitric oxide synthase 3)
- PWP1 (PWP1 homolog, endonuclein)
- CRHR2 (corticotropin releasing hormone receptor 2)
- AASS (aminoadipate-semialdehyde synthase)
- UTP14A (UTP14A small subunit processome component)
- CACNG4 (calcium voltage-gated channel auxiliary subunit gamma 4)
- PSMA7 (proteasome 20S subunit alpha 7)
- CYP3A7 (cytochrome P450 family 3 subfamily A member 7)
- CARMIL1 (capping protein regulator and myosin 1 linker 1)
- SPAG7 (sperm associated antigen 7)
- RAC2 (Rac family small GTPase 2)
- APOE (apolipoprotein E)
- GTF2E2 (general transcription factor IIE subunit 2)
- RAB3GAP2 (RAB3 GTPase activating non-catalytic protein subunit 2)
- NFX1 (nuclear transcription factor, X-box binding 1)
- HCG4 (HLA complex group 4)
- SORBS3 (sorbin and SH3 domain containing 3)
- HOMER2 (homer scaffold protein 2)
- OGFRL1 (opioid growth factor receptor like 1)
- CARD8 (caspase recruitment domain family member 8)
- ABHD2 (abhydrolase domain containing 2, acylglycerol lipase)
- CCL25 (C-C motif chemokine ligand 25)
- DCLK2 (doublecortin like kinase 2)
- ACSBG1 (acyl-CoA synthetase bubblegum family member 1)
- RPL28 (ribosomal protein L28)
- ESR1 (estrogen receptor 1)
- C11orf71 (chromosome 11 open reading frame 71)
- AMDHD2 (amidohydrolase domain containing 2)
- DSG2 (desmoglein 2)
- ARRB2 (arrestin beta 2)
- HNF4G (hepatocyte nuclear factor 4 gamma)
- TCERG1 (transcription elongation regulator 1)
- ATP1A1 (ATPase Na+/K+ transporting subunit alpha 1)
- EIF5A (eukaryotic translation initiation factor 5A)
- SLC35A1 (solute carrier family 35 member A1)
- ARHGAP35 (Rho GTPase activating protein 35)
- GGA2 (golgi associated, gamma adaptin ear containing, ARF binding protein 2)
- NABP1 (nucleic acid binding protein 1)
- ITPR1 (inositol 1,4,5-trisphosphate receptor type 1)
- ATG10 (autophagy related 10)
- CACNG5 (calcium voltage-gated channel auxiliary subunit gamma 5)
- AKR1B1 (aldo-keto reductase family 1 member B)
- KIF5C (kinesin family member 5C)
- FAM149B1 (family with sequence similarity 149 member B1)
- COL2A1 (collagen type II alpha 1 chain)
- CCKBR (cholecystokinin B receptor)
- DR1 (down-regulator of transcription 1)
- HNRNPAB (heterogeneous nuclear ribonucleoprotein A/B)
- ARHGAP33 (Rho GTPase activating protein 33)
- EDNRB (endothelin receptor type B)
- ANXA4 (annexin A4)
- GYPB (glycophorin B (MNS blood group))
- ADIPOR1 (adiponectin receptor 1)
- REX1BD (required for excision 1-B domain containing)
- CA4 (carbonic anhydrase 4)
- CCDC59 (coiled-coil domain containing 59)
- EN1 (engrailed homeobox 1)
- XPNPEP1 (X-prolyl aminopeptidase 1)
- UBQLN2 (ubiquilin 2)
- ACRV1 (acrosomal vesicle protein 1)
- NUS1P3 (NUS1 pseudogene 3)
- EGFR (epidermal growth factor receptor)
- OGFOD2 (2-oxoglutarate and iron dependent oxygenase domain containing 2)
- FGA (fibrinogen alpha chain)
- TP53BP1 (tumor protein p53 binding protein 1)
- ANGPTL2 (angiopoietin like 2)
- GRM4 (glutamate metabotropic receptor 4)
- EPB41L1 (erythrocyte membrane protein band 4.1 like 1)
- EP400 (E1A binding protein p400)
- TMCO1 (transmembrane and coiled-coil domains 1)
- CCR9 (C-C motif chemokine receptor 9)
- SH3BP5 (SH3 domain binding protein 5)
- IVNS1ABP (influenza virus NS1A binding protein)
- ATP11A (ATPase phospholipid transporting 11A)
- DENR (density regulated re-initiation and release factor)
- BCLAF1 (BCL2 associated transcription factor 1)
- OXA1L (OXA1L mitochondrial inner membrane insertase)
- ATAD3A (ATPase family AAA domain containing 3A)
- CNPPD1 (cyclin Pas1/PHO80 domain containing 1)
- SMC1A (structural maintenance of chromosomes 1A)

Down-regulated or lower (43):
- HFE (homeostatic iron regulator)
- MELK (maternal embryonic leucine zipper kinase)
- DOCK6 (dedicator of cytokinesis 6)
- IGHM (immunoglobulin heavy constant mu)
- COPB2 (coat protein complex I subunit beta 2)
- AKR1C1 (aldo-keto reductase family 1 member C1)
- CENPC (centromere protein C)
- ANKRD2 (ankyrin repeat domain 2)
- EML3 (EMAP like 3)
- STAT5B (signal transducer and activator of transcription 5B)
- SMNDC1 (survival motor neuron domain containing 1)
- CTSD (cathepsin D)
- NCR3 (natural cytotoxicity triggering receptor 3)
- IQGAP1 (IQ motif containing GTPase activating protein 1)
- DDX19A (DEAD-box helicase 19A)
- AOX1 (aldehyde oxidase 1)
- MAP2K2 (mitogen-activated protein kinase kinase 2)
- MTMR7 (myotubularin related protein 7)
- REEP4 (receptor accessory protein 4)
- NRG1 (neuregulin 1)
- HOXD10 (homeobox D10)
- HSPH1 (heat shock protein family H (Hsp110) member 1)
- PRKACA (protein kinase cAMP-activated catalytic subunit alpha)
- B3GALT1 (beta-1,3-galactosyltransferase 1)
- EEF1D (eukaryotic translation elongation factor 1 delta)
- EPHX2 (epoxide hydrolase 2)
- SLC26A1 (solute carrier family 26 member 1)
- CLCA2 (chloride channel accessory 2)
- BSPRY (B-box and SPRY domain containing)
- LAMB4 (laminin subunit beta 4)
- DICER1 (dicer 1, ribonuclease III)
- MEIS3P1 (Meis homeobox 3 pseudogene 1)
- AKAP13 (A-kinase anchoring protein 13)
- ACAA1 (acetyl-CoA acyltransferase 1)
- ETF1 (eukaryotic translation termination factor 1)
- CASKIN2 (CASK interacting protein 2)
- OPRM1 (opioid receptor mu 1)
- CRYGB (crystallin gamma B)
- IFT122 (intraflagellar transport 122)
- TMT1A (thiol methyltransferase 1A)
- NBR1 (NBR1 autophagy cargo receptor)
- AAGAB (alpha and gamma adaptin binding protein)
- ATP5PF (ATP synthase peripheral stalk subunit F6)
